Organism: Homo sapiens
Source: Harmonizome dataset NIBR DRUG-seq U2OS MoA Box Gene Expression Profiles
Set type: drug perturbation
Association: gene-drug perturbation associations by differential expression of gene following drug perturbation
Measurement: gene expression by RNA-seq

Increased expression (11):
RPS29, RPS27, RPS21, RPL38, RPL37, RPLP1, RPL39, MT1E, RPLP2, DNAI1, UQCR10

Decreased expression (11):
RPL11, MYL6, NFKBIA, PPDPF, RBPJ, RXYLT1, SF3B6, ZNF740, TOR1B, FBXW2, DNAJC11

Set: AA-57-FZ47_0.01uM
Dose=0.01uM, (4-(Cyclopentylamino)-2-(methylthio)pyrimidin-5-yl)methanol, CDK Inhibitors targeting CCND2, CCND3 (Novartis, 10752510)
Link: https://pubchem.ncbi.nlm.nih.gov/compound/10752510
